timolol-6483
Homo sapiens, Harmonizome dataset CMAP Signatures of Differentially Expressed Genes for Small Molecules

Set type: small molecule perturbation
Association: gene-small molecule associations by differential expression of gene following small molecule perturbation
Measurement: gene expression by microarray

Increased expression (99):
C1orf105, CNTN5, SAYSD1, MFAP3L, ULBP2, CD52, GAB1, ANAPC5, TRBC1, KCTD17, EHD2, LIMK1, SNAPC2, NBR2, IFIT5, KLRG1, PITPNM1, SORBS1, HBS1L, GPM6B, HOXA11, PRKAR2A, CSNK1G1, KIAA0485, BARX2,
NBL1, PHTF2, PDE8B, DCTN2, PDK3, FGB, ICA1, OMG, DNAJC24, POMT2, KCNMA1, AOC3, CACTIN, SEMA4F, EPN1, IHH, RALGDS, S100A4, DPP4, ANKFY1, VPS13D, TP53I11, IL18, TTC38, FKBP10,
SLC35E2A, BMAL2, IKZF1, HNRNPDL, TFR2, NAB2, H4C6, UNC5C, TMEM242, SLCO4C1, LSM14B, GPR21, CFAP410, ALDH1B1, PLCB1, RIMS2, CLGN, CYP27A1, EMP1, CST4, SERPINB13, ZKSCAN8, PTGS1, CBLN1, PCDH1,
ITPR1, GGA2, DOCK6, HMG20B, USB1, ALDH3B1, NSD3, CD44, AKR1B1, IL2RG, PIDD1, EPM2A, PIP4K2B, GPR22, MFGE8, SMAD6, PML, DIO2, MTM1, SLC30A3, SPTBN5, OTUB2, PEX16, POFUT1

Decreased expression (98):
A4GALT, ADTRP, ALDH3A1, ALOX12, ALOX15, AMH, ANKZF1, APOO, ARC, ATXN2, BAIAP3, BBC3, BMP15, C10orf95, CCRL2, CD3D, CEP85, CFAP45, CLDN17, CNR2, CRY2, CYP2R1, DDIT3, DNAH17, DNAJA4,
DOK5, EN2, ENTPD5, EXD3, FAM131A, FBXL7, FBXO2, FCER1A, GALK1, GCNT2, GNG7, GPR3, GRB7, GTF2A1, GUSBP3, H2BC11, H3C11, HAMP, HAND1, HDAC11, HIRA, HMOX1, HOXA4, HP1BP3, HSPB6,
INTS9, IPO8, IQSEC2, ITGA3, ITGB7, KCNK12, KCTD20, KHDRBS2, KIAA0894, LAMP3, LIME1, MYO1E, N4BP3, NAALAD2, NLGN1, NUS1P3, ONECUT2, P2RY1, PDIA3, PKD1L1-AS1, PODNL1, POLL, PRDM14, PRRG4, RALGPS2,
RPL23AP32, SUZ12P1, TCTN1, TMEM183A, TMEM62, TMPRSS3, TMPRSS4, TNKS2, TNS2, TPCN1, TRIM49, TTLL1, UBE2NL, UBQLN4, VCPIP1, VEZT, VPS33A, WDR76, ZFHX2, ZNF204P, ZNF324, ZNF446, ZNF74
